FOXM1 (DataSet_03_090)
Homo sapiens, KnockTF

Method: differential expression after knockdown or knockout of a transcription factor or cofactor; direction is not given

Most changed genes, in the source's order (500):
FOXM1, NEK2, SACK1D, CAMK4, CCNB1, PRC1, CDKN3, TMEM167A, CD36, GALNT7, PAPOLG, DEPDC1, HJURP, DCK, KIF20A, RAB21, PODXL, TTK, KIF14, PLK4, SEM1, KIF18B, GRAPL, GAS2L3, PDP2,
CEP55, NUF2, ARL6IP6, KIF2C, ASPM, SETD7, PSMA1, CDC20, KMT5A, SKA1, DEPDC1B, PTPN14, SKP2, ANKS4B, ATXN3, BUB1B, G3BP1, CKAP2, KIF20B, SGO2, PHKG2, NDC80, FKTN, NUCKS1, FBXO5,
CENPE, NUP54, FANCM, AURKB, FBXL20, CENPF, LRRC58, MFSD8, CDK1, EYA4, PGF, IFNAR1, FKBP7, DTL, PLA1A, PRKD2, NCAPG, BUB1, NDUFA7, GPSM2, CCNA2, NUDT19, RAD51AP1, ACSL3, SPC25,
PDCD2, KIF11, DNAAF5, DLGAP5, SLC40A1, SLC16A7, PHF2, UBE2C, HAS2, TPX2, SLC16A9, MMGT1, AURKA, PER3, HMMR, KNL1, MAD2L1, ENOSF1, CCNE2, FHL5, KIF15, ATP6AP1, GTSE1, TCF19, TACC3,
NEFM, RACGAP1, RNF182, ZNF451, CDCA5, DSG2, GALNT8, KIF18A, LMLN, ADCY8, NACC2, STIL, CDC6, SP1, PA2G4, GSTCD, CDCA8, SLC30A4, PBK, MINPP1, BARD1, MCM10, TRIM59, FDFT1, EIF4H,
SOX14, H1-0, UHRF1, GPD2, MYBL1, SVIP, TOP2A, DEXI, ADAMTS3, LCORL, NOLC1, KCNAB1, ZNF367, VAT1L, SLC61A1, DUS1L, DEK, ADAM10, RAB2B, SUCNR1, PTBP2, TMEM64, STK4, API5, HIPK1,
SLAIN2, C21orf91, CDC25C, SYT11, AIMP2, CDCA3, MIGA1, LMNB1, KIF23, NHLRC2, POLR3G, ABHD3, MTX3, TMPO, KIAA1191, CDC7, RFC3, RUBCN, B4GALNT1, ARPP19, TNFRSF10D, UBE2S, FAM76B, CDKN2C, SLC7A1,
CCDC50, NAP1L5, WDR36, MAK16, C9orf72, KIF4A, SOST, PLK1, EPHA4, CDK2, MXRA5, TYW3, RRP36, MEX3B, UBE2T, SEMA7A, ANLN, SKA3, BRIP1, CORO7, ATAD2, B3GNT5, MND1, OIP5, CCL7,
COX15, TRNP1, LLPH, RNF144B, GFM2, RNASEH1, PDGFRB, SPAG5, DUSP2, RRAD, C11orf96, NUSAP1, POLA2, STC1, LOC728392, MX1, IFIT1, TROAP, ITGB8, FAABTP, AAGAB, LCOR, PRR11, FAM114A1, RFC4,
POLE2, CMTM4, DBF4, GOLGA3, HMGB2, COXFA4L3, ARL6IP1, CHMP7, VWA5A, CDS2, TMEM65, USP1, CDC45, MKI67, HELLS, DCLRE1C, DICER1, WASL, NT5DC2, PTTG3P, LIN9, PTTG1, SHCBP1, CHM, ZNF91,
BRCA2, ZNF426, ANKRD52, AFF4, S1PR1, MED30, MGAT3, VEZT, RNF141, GINS1, C5orf34, TRAM1, SDHAF2, HFE, NCAPH, PPM1K, PPIL1, MCM6, FITM2, TAF15, PSMB4, KIRREL3, SPOPL, DTYMK, PALS1,
DNAJB5, FERMT2, CXCL3, MCM2, CKS2, C4orf46, TRAPPC9, ANKRD46, TP53INP2, SGMS1, BMP2K, FIGNL1, MCM7, SPESP1, CDC23, BDKRB2, MATR3, UBE2K, LYSMD3, MELK, ST8SIA4, HIGD1A, BRCA1, ARRDC4, FEN1,
EHD3, EIF2AK3, GAS1, HTR2B, CBX5, ABCA9, LNPK, SLF1, UST, LIPA, ADAM19, SPIN3, EXO1, PCLAF, FAM131A, BIRC5, GSPT1, ROR1, INHBA, ABTB3, MMD, EZH2, SSR3, RARRES1, IDE,
TNC, CLDN12, STRADB, TK1, EML4, MXRA8, PLEKHA8, FHL1, NCAPG2, FRY, MCM3, PPFIBP2, MCM4, CREB3L2, PPAT, ALPK2, TRIB2, NMRAL2P, GINS2, TNRC6A, HMGB3, DOK6, ABAT, GNB4, CMTM6,
SNRK, GFPT1, DCLRE1B, MKNK2, TMEM97, REEP4, C1orf198, RRM2, OGFRL1, IFI6, LIFR, BASP1, UQCC6, GMNN, SUV39H2, EZR, ZNF264, PIK3R3, OXTR, SYNPO2, LMO3, FABP4, CENPK, WDR37, LEPROT,
FIRRM, ATG12, GTF3C2, ZNF268, GINS3, ATP11C, PRKD1, ECT2, SPIN4, NRP2, SNX33, MEF2A, PRELID3B, TADA1, SLC7A11, ARL5B, DBF4B, CLCN5, DCP2, NCAPD2, RASSF5, OSTM1, NR4A2, SEMA3A, KIF3B,
ZWILCH, AGPS, MASTL, TGFB2, RCAN1, USP45, MAPK8, ZNHIT6, FBXO21, CDCA2, PTMA, CDH18, PSTPIP2, GDF15, KCNQ5, TIPARP, UBAP2L, STAM2, NCKAP1, ZMAT3, CKS1B, PLCB1, PRRC1, C11orf87, RFC5,
TMEM132B, CENPW, SKIL, RNASEH2A, KPNA2, ELMOD2, UBE2M, SSR1, PIGU, GALK1, DCBLD1, ANKRD6, TRIP13, ZNF652, APH1B, ACER3, NDUFB3, SORBS2, FBXW7, ITGA1, STX6, MCM8, PLPP3, HHIP, KIFC1,
PSMA2, TNFRSF21, SLC30A9, HTR7P1, C6orf120, STEAP2, OR1G1, NUP35, QSER1, VPS26A, SMCHD1, HYLS1, MEIS1, WNK4, CENPQ, FBXO28, PSMC3IP, GALNT3, NCEH1, NET1, KIF22, ANP32E, SEC23IP, RAB33A, HDAC9,
TFPI, ADAMTS15, RPL39L, LRRC40, SESN3, HEY1, PDZRN3, VPS41, DHX33, PHTF1, KCTD5, DSN1, THAP10, CENPH, SIRT7, SYNE1, GREM2, CDCA4, RASSF2, PSMD5, VRK1, ZNF226, KCTD12, NLK, LOC645513
